atracurium besilate
Homo sapiens, DSigDB

Evidence: expression signature from Connectivity Map microarrays

Down in PC3 cells (4):
APP, CCN1, PLEC, TMED9
